Set: PIP4K2A
Organism: Homo sapiens
Source: Harmonizome dataset CM4AI KOLF21J CRISPRi Gene Perturbation Atlas
Set type: gene perturbation
Association: gene-gene perturbation associations by differential expression of gene A following perturbation of gene B
Measurement: gene expression by RNA-seq
phosphatidylinositol-5-phosphate 4-kinase, type II, alpha. Phosphatidylinositol-5,4-bisphosphate, the precursor to second messengers of the phosphoinositide signal transduction pathways, is thought to be involved in the regulation of secretion, cell proliferation, differentiation, and motility. The protein encoded by this gene is one of a family of enzymes capable of catalyzing the phosphorylation of phosphatidylinositol-5-phosphate on the fourth hydroxyl of the myo-inositol ring to form phosphatidylinositol-5,4-bisphosphate. The amino acid sequence of this enzyme does not show homology to other kinases, but the recombinant protein does exhibit kinase activity. This gene is a member of the phosphatidylinositol-5-phosphate 4-kinase family. [provided by RefSeq, Jul 2008] (NCBI Entrez Gene Database, 5305)

Increased expression (205):
XPNPEP2, HYAL4, OR10A3, GJB4, KCNJ5, DSG3, EPHX4, LILRB5, TAS2R1, DIRAS2, PGBDF, TM4SF4, SLC6A18, USP26, IZUMO3, PLIN1, TMEM176A, BTK, PGAM4, PCDHB8, SLC35G5, MYOM2, FHL5, PFDN6, TRIM42,
TMEM89, OC90, GMNC, S100A5, TMEM121, TREML2, THEMIS, F2, DLX4, GFI1, NRROS, SENP5, ATF6, C1orf141, C1orf146, KHDC3L, CD69, CPB1, PRR22, GJA4, SAXO6, H1-6, CFAP251, ERVW-1, CES4A,
MT4, CLDN16, A4GNT, FRG2C, SPATA22, VSIR, MYL11, CSNK2A2IP, DPEP2NB, ZNF593OS, H2BC12L, MAJIN, H2BC3, DYNLT4, TBXT, G6PC1, KAT6A, ATP4B, TFEC, TLR1, TACSTD2, TMCO2, CBLN3, TNFRSF14, TRIM67,
MAGEB1, DNMT3L, GDF10, PGC, ROPN1, BEST3, PINLYP, FRK, OR2D3, BLNK, CAPN8, SASH3, S100P, TAS2R5, HES2, TMEM182, ADORA3, SPATA31A1, CDHR5, TBC1D10C, WFDC6, SULT2A1, PKDREJ, HKDC1, BTNL3,
EBLN1, CRHBP, PLEKHS1, CPZ, OR6X1, MORC1, APOD, VHLL, OR51V1, BRD8, PCDHGA3, MS4A1, BCL2L15, DEFB136, GPR149, GPR142, OTP, CNGB1, C1orf185, VPS13C, IGLL1, OTOP2, B4GALNT2, DHH, HOPX,
RNF225, PATE4, SST, KCNV1, ITGB6, GLRB, BCL2A1, FITM1, IL17B, OR10G3, TGM4, MT1A, TGM3, GLTPD2, GRAPL, FGF19, VWC2L, TMEM132C, PRG2, C5AR2, TPRX1, GREM1, MAEL, ASCL5, R3HDML,
SHB, SENP1, CCDC88B, USP34, TLDC2, ARHGDIG, ACP2, VTI1B, TVP23B, GPR137C, DBNL, POU3F2, CCNB1, ERG28, CHSY1, MPZL1, NSUN2, WLS, ATL2, LOC124903233, PDE5A, PAX7, NPIPB8, ZNF623, C9,
XPO7, PIGL, PINX1, FBXO27, S1PR5, MAML2, RSPRY1, SLAIN1, ZRANB1, B9D1, IQUB, STEAP1B, PRR15, LIPG, PKN2, CBR4, LARP1B, TFCP2, LRTM1, IGSF6, EDEM3, DBI, EPB41L4A, CRNKL1, CPXM1,
DHRS1, PHLPP1, PTGES3L, PHRF1, FGF13

Decreased expression (106):
CLEC20A AKAP6 ARV1 NANOS3 TNFRSF6B CCPG1 OSGIN1 UPB1 PAX9 ATP1B2 C11orf87 F7 DPPA3 HEPHL1 LOC390937 ACRBP TMEM221 HBA2 KRTDAP WDR31 CABCOCO1 CFAP65 ZAR1 DIP2A ALX4
ALX1 AHNAK2 HNF1B LTB MIA SLC45A2 KCNAB3 HAPLN2 EDAR PYDC1 IRF4 GRM2 NFE2 KRT15 ADCY4 PMAIP1 NGF CCDC159 GNA14 SRRM1 RNF112 PTPN20 SPMIP1 EMP1 PIP4K2A
ZCCHC12 CALR3 SH3YL1 LAMB3 LRRC26 KLHDC1 NLRP6 NRGN PITX3 MMP10 DAZAP2 SCGB2B2 ZNF335 CFAP45 FCRLB DUSP7 HRAS PLEC C19orf38 CLEC4A GHRHR FMO5 EDNRA HSP90AA1 PCMTD2
SULT1A2 MYL5 IFT56 DERA NAA50 RBBP7 TMOD2 C5orf22 DHODH TMEM11 CRLF3 H3-3A GLYCTK CCDC85C ING4 HS6ST2 SMYD2 FBLN7 DSC2 SLC20A2 DCDC2B RDH5 C1QL1 SEPTIN8 HASPIN
DUSP2 DPP8 VEGFC LRFN5 SOX13 CPE
